# KDM3A (DataSet_03_146)

Organism: Homo sapiens
Source: KnockTF
Method: differential expression after knockdown or knockout of a transcription factor or cofactor; direction is not given

Most changed genes, in the source's order (500):
CEACAM6, H2BC5, KRT86, MICB, MORF4L1, TRIP13, CDCA5, KRT81, TOP2A, E2F2, BNIPL, CYP1B1, CDT1, TSKU, H4C8, MAD2L1, S100A9, ENSA, IGFBP5, CEP55, H19, GDF15, PLA2G10, UHRF1, CKS1B,
UBE2C, ECT2, GINS2, CALML5, GMNN, CDKN3, ZNF467, HSPB8, MCM6, H2AC6, TTF2, MCM10, H2AC8, SERPINA3, KIAA0513, CCNB1, BTG1, MXD1, CDC20, KHNYN, CCNA2, REEP5, RPRM, COL5A1, UBE2T,
KRT13, HJURP, MELK, FEN1, PAQR4, CCDC92, CCND1, PERP, FERMT2, CDH18, ISG20, PBK, POLR3GL, SACK1D, S100P, POLQ, LYSMD2, SOX2, ADAMTS19, AURKA, TMEM219, H2BC21, FANCI, PPP3CA-DT, STC2,
CREB3L2, SULF1, SSPOP, SLC25A19, SERBP1, ATAD2, TSPAN9, PPP1R3C, FOXO4, RAD23A, MCM7, H2AC18, H2AC19, CKS2, MCM2, XPC, OIP5, IGFBP3, PRC1, ARMCX2, TK1, B3GALNT1, CDCA7, TYMS, LOC338758,
TFAM, H2BC8, ZNF252P, MIS12, KPNA2, YPEL3, NUSAP1, TFF1, H1-2, ABCC5, KAT2B, PCNA, RPS7, COL4A5, AMD1, QPRT, POLE2, PNO1, UBE2N, H2AC25, DIO2, ASPM, PTTG1, DSCC1, DTNA,
ABHD17C, SSR1, ASF1B, RRM2, STIL, SNORA12, DHRS2, EIF2S1, CENPM, CDCA3, MORF4L2, HNRNPC, DDAH2, NOP16, MXD4, KCNJ8, LIMA1, TFPI, POLA2, TUFT1, CDH3, BRIX1, H2AC20, DYNLRB2, CRYL1,
POLD4, LYAR, DNAJC1, BBS1, RASD1, CBX5, SPC24, H2AC21, RPL29, EVL, RET, ANKRD50, H2BC9, NUMA1, EPN1, PRICKLE2, SNHG7, ACOX2, AKR1B10, CTSA, ABCC3, PUS7, MKNK2, IL17RB, RFC4,
EIF3F, GPD1L, PIM1, RBM14, PRIM1, S1PR3, CYB5D2, CAV1, ANKRD35, ASCL1, MCCC1, NEK2, RABAC1, UPK1A, MSMO1, CELSR2, NHSL3, CDKN2B, MSMB, ANLN, CDCA8, ADSS2, LRP8, GRN, ZHX2,
NUP205, PPP1R13L, CCNB2, SLC7A5, RACGAP1, PCMTD1, TRIM26, MCM4, KIF20A, GLIPR2, F12, SLC24A3, TOMM22, THBS3, NCAPG, H2AC17, HLA-E, ERP27, INHBB, GABBR2, GSTT1, HPRT1, SLC31A2, ERH, SERPINA5,
FBXO5, H3C10, SNHG8, LRR1, PXDN, RGL1, BTG2, UGDH, CIRSR, HMGB2, NEU1, PRR11, PUS1, DNAJB11, WDR4, TTK, RRS1, FLRT3, MYC, CEACAM5, LDOC1, TGFBI, ANXA1, SDC4, SNORD16,
TM7SF2, LOC100129550, CA2, ERCC1, SLBP, DLGAP5, STMN3, PHF21A, FADS1, DNAJC9, RFC3, CCNE2, GOLGA2, MCM3, SLC20A1, EPHA4, ESR1, SCNN1A, PHLDB1, LYPD1, TMEM51, PTTG3P, PNPLA7, DDIT4, DNAL4,
EVPL, BLVRB, H4C5, RAD51AP1, GGH, CCNG2, GPNMB, TSPAN31, GNAI2, PMVK, SUV39H1, SSBP2, BIRC5, ANKRD46, NOC3L, FILIP1L, HOOK2, RHPN2, PRPS2, ETFRF1, RPL39L, AMOT, CENPA, ODC1, KLHDC3,
CRY2, H2BC6, ACP6, COMMD9, SLC29A3, RGL2, ZNF629, GLO1, SALL2, SPDL1, TUBA3D, H4C3, PLD3, CBLB, BCL2L1, TOMM5, E2F7, SLC7A2, IRF1, NXT1, HMMR, CA5B, H2BC4, SCAMP1, CDK6,
PLK1, PLK4, H4C14, ARL4A, ZFP90, NUAK1, SHTN1, CHCHD4, LETMD1, RAD23B, GANAB, ACTR1B, RPP40, SIL1, ZDHHC16, GOLGA3, TPX2, FLJ45983, RANBP1, SUOX, RTN4, SGO1, YPEL5, PRICKLE1, HMGB1,
MCM5, SEZ6L2, ACTA2, FJX1, BSDC1, DNMT1, DDX21, TBC1D9, H4C15, CHEK1, RPA2, GINS3, RALGPS1, VKORC1L1, RAB29, TOP1MT, TOP2B, KLHL42, ARHGEF3, ZW10, CTSV, FLJ22536, EEF1D, FNBP1, WDR36,
FAM32A, CHAF1B, MYO5C, CLDN23, MACROD1, DDIT3, CDCA4, TGM2, CERCAM, DDX47, TP53TG1, CDC25A, PDSS1, CTTN, TRAPPC5, MESP1, NCOR2, EIF4EBP2, TRAPPC12, RRAGD, RBPMS2, KIFAP3, NOTCH3, PPAT, GATB,
WSB2, STC1, PINK1, RNF130, MAGED1, CKAP2L, NCAPG2, PIR, GBA1, CKLF, RUMY4, PCNX3, NETO2, CLIC3, KNTC1, RHEB, ENC1, GRPEL1, BCL6, H2AZ1, TMT1A, R3HCC1, NOP2, ACAD10, ZNF511,
KCNF1, BRI3, VRK1, KIF23, SMARCE1, UPK2, XBP1, SEPHS1, NPDC1, NUDT22, ZNF33B, OGFR, ZNF395, DNAJC4, PACSIN1, PCED1B, DAP, PAK1IP1, ZFYVE26, CENPN, BMF, H3C7, NOP56, NIFK, S100A8,
G3BP2, DDX39A, ZNF664, TBC1D9B, TP53INP1, RRP15, RPUSD3, BECN1, LOC401127, ACAA1, PHLDA2, TSC22D1, STAT2, BCL2L12, DCTPP1, DEPDC1B, MTARC1, DNM3, ZFAND3, NUDT21, NUDT7, ARHGAP20, SLC16A3, SLC41A3, CTPS1,
NDUFAF2, H2AJ, BCL2L13, LOC92249, RSPH1, PLEKHA1, NUP107, MAMLD1, SEMA4A, DCLK1, SNRPA1, PCMTD2, XPO4, DIABLO, GFM1, TUBB4B, CYFIP2, DDX55, TRIM37, CEMIP, TINF2, MAOA, NOP58, NUP160, SLC35D2
